Organism: Homo sapiens
Source: Harmonizome dataset Tahoe Therapeutics Tahoe 100M Perturbation Atlas
Set type: drug perturbation
Association: gene-drug perturbation associations by differential expression of gene following drug perturbation
Measurement: gene expression by RNA-seq

Increased expression (100):
HSP90AA1, ITGA2, HMGA2, HSPA8, LAMA4, RCOR1, IER3, SGMS2, SGPP2, ACTG1, HSP90AB1, BIRC3, LAMC2, SNX9, CLIP2, SEPTIN9, EEF1A1, NFKB1, YWHAZ, FOS, HIVEP2, DCBLD2, ABR, ZSWIM6, ITPKC,
ITGB1, NUP50, USP9X, GBE1, IMMP2L, TSC22D2, EGR1, MYO5B, NTSR1, GATAD2A, SLC4A7, LRRFIP1, ATP2B1, DNAJA1, JARID2, RPL4, LAMB3, KLF5, RABGEF1, ANXA2, MBOAT2, MPRIP, EFNB2, CCSER1, LOC102724023,
TTC3, GPHN, DST, OSBPL8, ITGA6, RPL17-C18orf32, SMAD3, SDC4, NCEH1, SERTAD2, OSBPL10, NFE2L2, RAB7A, CALM1, SIPA1L1, FAM107B, CSNK1A1, CDCP1, KDM6B, SEC31A, ARL5B, SH3RF2, SPATS2L, TPT1, CD44,
GPC5, CCT6A, SLCO1B3-SLCO1B7, DSG2, EGFR, HOMER1, ARIH1, SORL1, GNG4, TPM3, BRD2, REL, ZFP36L1, EPB41L2, HNRNPU, TIPARP, PRKDC, CCT5, MAP3K20, MAP4K4, GPATCH2L, CREB5, SEMA3B, ABTB3, RNASEH2A

Decreased expression (100):
CD36, CD55, GPRC5A, OXR1, LMO7, PTMA, HDAC2, RNF43, RUNX2, ANXA1, PPFIBP1, EEF2, NAALADL2, SERINC5, PCBP2, RAD51B, PABPC1, RBM25, TAF1D, EZR, AREG, RPS3, HSPA5, GNAT3, EREG,
FAT1, GARS1, MDM2, UBC, ASNS, AXIN2, TAF15, CENPF, SLC2A1, NEMF, RPS6, ACTN4, NEK7, GDF15, CUX1, KITLG, RPS27A, CTDSPL, AOPEP, CEP152, RPL23, TANC1, MSI2, KHDRBS1, RAB6A,
TXNIP, PHLDA1, KLF3, FAR1, PAN3, ARID5B, ANLN, RBM39, PNISR, TNFRSF10B, ANKRD28, RPS29, ESRP1, TNRC6B, ARHGAP42, OSBPL3, OGA, BIRC6, PDLIM5, TOP2A, CMSS1, PCNX1, HIBADH, RPL31, COG5,
PERP, FRAS1, NPEPPS, GSK3B, FAM3C, GAREM1, PTBP2, GAPDH, ITPRID2, EIF1, TBL1XR1, GOLGA4, SCD, MYC, EPS8, TNS3, LDHA, RPL26, NR4A2, HPGD, NUCKS1, NCKAP1, BRWD1, PHIP, EIF4A2

Gene list: MK-3903_SW48
MK-3903 perturbation in SW48 cell line (Tahoe Therapeutics)
